dfcl-cys
Homo sapiens, Harmonizome dataset LINCS L1000 CMAP Chemical Perturbation Consensus Signatures

Set type: small molecule perturbation
Association: gene-small molecule associations by differential expression of gene following small molecule perturbation
Measurement: gene expression by L1000 assay

Increased expression (2):
CREB1 TBX2

Decreased expression (1):
- KIF5C (kinesin family member 5C)
